CPC018 HT29 6H-ly 303511-10.0
Homo sapiens, Enrichr library LINCS L1000 Chem Pert

Set type: genes differentially expressed after treatment with a drug or compound
Resource: https://clue.io/

Up-regulated or higher (11):
APOE, C1orf116, CCNA1, CEP104, HLF, HLTF, ITCH, PIGF, SKP1, TAF1A, TANC2

Down-regulated or lower (14):
APOBEC3G AURKA CDH3 CTSE DTNA FGA GPR161 HAVCR1 HMBS KRT31 NOS3 NPRL3 NQO2 SMNDC1
